CPC015 A375 6H-exemestane-10.0
Homo sapiens, Enrichr library LINCS L1000 Chem Pert

Set type: genes differentially expressed after treatment with a drug or compound
Resource: https://clue.io/

Up-regulated or higher (34):
ALDOB, AMZ2, ANXA2P1, APEH, ATP5MJ, C2orf68, CASKIN2, CCKBR, CEP97, CHD3, COPS8, CUL9, DHRS12, DIAPH1, DICER1, DSP, ELK4, HSPH1, IGHM, KANSL1L, MELK, NPEPL1, NR0B1, NR0B2, OXA1L,
PKLR, PTK2B, REEP4, RPA1, RREB1, SMC1A, SOX11, SYNGR3, TMEM258

Down-regulated or lower (18):
- ARHGAP35 (Rho GTPase activating protein 35)
- ASPH (aspartate beta-hydroxylase)
- CEP135 (centrosomal protein 135)
- CMPK1 (cytidine/uridine monophosphate kinase 1)
- DUT (deoxyuridine triphosphatase)
- ERVMER34-1 (endogenous retrovirus group MER34 member 1, envelope)
- FAM131B (family with sequence similarity 131 member B)
- GATA4 (GATA binding protein 4)
- GRIN1 (glutamate ionotropic receptor NMDA type subunit 1)
- HSPG2 (heparan sulfate proteoglycan 2)
- JPT2 (Jupiter microtubule associated homolog 2)
- KLHDC8A (kelch domain containing 8A)
- NOS3 (nitric oxide synthase 3)
- PGM5 (phosphoglucomutase 5)
- PRAF2 (PRA1 domain family member 2)
- PREPL (prolyl endopeptidase like)
- TCF7 (transcription factor 7)
- ZNF821 (zinc finger protein 821)
